# KU-C103420N

Organism: Homo sapiens
Source: Enrichr library LINCS L1000 Chem Pert Consensus Sigs
Set type: genes differentially expressed after treatment with a drug or compound
Resource: https://maayanlab.cloud/sigcom-lincs/#/Download

Up-regulated or higher (247):
SARAF FZD5 CAMK2N1 GDF15 LEFTY1 FTH1 CDK6 SLC30A1 AKR7A2 KHDRBS3 CELF2 FGFR3 CRABP2 NXT1 ACOT9 LEPROT OBSL1 DACH1 FZD7 SORD GOLIM4 ABCC4 TTC39A CA12 USP7
CBR3 ATP5MC2 NR4A2 CAPG PTN PTPN13 CLIC4 ENPP1 HAT1 MRPL13 AK4 ZIC1 PCK1 RPS4Y1 PCCA ATF3 MN1 GAL NUBPL ATP1A2 TMEM267 ASS1 RPP38 UQCRH BEX4
HMGN5 KRT20 TNNT1 AGT ANOS1 CHAC1 PMP2 ASCL1 NES HOMER1 SQLE CCR7 SLC7A11 MYH3 PLEK SNX7 MSMO1 PDZRN3 PDZK1 TMEM176B BID PRKCB MAP4K4 SLC2A10 PTX3
AUTS2 GSE1 RTN2 GPM6A OLFM1 NFU1 AKIRIN1 ABAT BCHE ARMCX2 RASSF2 CRK SLC35D1 CKB PLP1 SIRT3 BEX1 ANK2 SOX11 GPR137B THAP11 JADE3 GGH BHLHE41 AOC1
NEFH TCF21 CHD7 UXT PRUNE2 DPYSL3 PRDX4 CCNB2 PTPRD RAB13 DES LST1 ECPAS MAP7 S100A7 SATB2 PCP4 PEG10 NUDT4 L1TD1 SAMSN1 MAGED2 LEPROTL1 MFSD12 GATAD1
TRIO MTF2 SNRPG PDLIM3 ACOX2 PRKCI VCAM1 PSPH ST6GAL1 BRD4 GFRA1 PTP4A3 ETS2 TCTA SOWAHC WT1 MYB GATM TIMM9 ALCAM AREG ZBED8 LRP8 REEP1 HEY1
PON2 OXTR PBX3 FKBP14 CORO1A CFB ATP7A AIF1 NANS MRPL11 TSPAN12 SPOCK2 EMP2 NBL1 PCK2 MB DNMT3B RAP2A DPY19L4 BCAS1 PAK1IP1 BEX3 EGR2 SPAG16 ATP6V1G1
ITM2C DACT1 HSBP1 ACTC1 SCD LAMP1 ARPP19 SELL JAM3 SPINK2 MARCKS CYBA PIEZO2 DHRS2 TMEM176A BASP1 SLC38A1 RHOBTB3 HSD17B6 FAM162A PRR5L VASH1 CRIP2 RPL26L1 HMG20B
GPR183 TYROBP RET SLN CLIC3 TGFB3 ACTA1 CXCL12 ADIRF RGS1 BCAM STK10 ANKRD11 SUV39H1 HMGCS2 RIDA RUNX3 ALDH3B2 CDK8 TTN DHTKD1 ABCB6 SIGIRR MFAP4 SPON1
ACAT2 POGLUT2 PFN2 SQSTM1 LTBP1 RCN1 TNS3 CLU COX7B TNFAIP6 KLHL23 TNIK MATN2 TNS1 CKM GSTM3 QPRT CACNA1A PLAT GPM6B FOXF1 FABP1

Down-regulated or lower (247):
GZMB, QPCT, PGAM1, OLFM4, CD96, KRT15, CYP1B1, MTCL1, UBR2, HOXC6, OXA1L, KAT2B, GPRC5A, SRSF5, DSTN, SLC12A2, NRP1, PRG2, P2RY13, KCTD14, GALC, P2RY14, CASP4, CD2, CPA4,
ZFP36L1, IRF6, REV3L, VNN1, SIGLEC1, NUAK1, E2F2, SCGB1D2, KLHL21, MMP7, DNM1L, DLST, CCDC86, ASPN, TH, VSNL1, SORBS2, PSME4, RPS6KA1, ELF5, STK17A, DMBT1, MFAP5, IFI27, ADRB2,
CD1C, SMYD2, LTF, AIM2, MICB, MME, PTCH1, FSD1, SERPINA5, VAPA, MUC5B, GATA2, GNLY, DSG3, HEBP2, ENAH, SLPI, ADAM10, CALD1, KRT81, CLTB, AXL, SFRP1, FPR3, CD72,
UGP2, TRIB2, RCBTB1, CCL13, ISLR, VTCN1, STX3, ZNF586, PROCR, MAOA, ID1, PDLIM4, ADM, NCALD, GCH1, GUSB, COL15A1, STXBP1, SLC6A8, FGD6, LGALS3, MNAT1, MGP, SLC31A2, ENO2,
CD40, ANXA1, WNT2, CD1B, TM4SF4, PLA2G4A, CDC20, CLPX, SERPINB7, CTSE, CAV1, MS4A1, SERPINB5, EMP1, CHGB, PRF1, SLC16A1, EDN3, PLEK2, CD59, PTPRM, GSTZ1, PAMR1, MKNK1, KRT17,
ST3GAL5, PLXNA1, PON3, MPP1, ANPEP, SFTPB, CTSK, PNMA8A, ALDH1A1, ABCG2, ADAMTS1, AKR1B1, COL6A2, SDC2, PCNA, MAGEA6, EFEMP1, ATP6V1D, RCBTB2, CYP11B1, ALDH3A2, ADH1B, SPRED2, HS3ST2, P2RX5,
SUN1, CSTA, HMGA1, AMIGO2, ME2, SCGB2A1, PIP5K1B, GLA, NFIB, ID3, IKZF1, PMP22, INA, PKP1, PROM1, SAMD4A, TGFA, CITED2, TNFSF10, DMXL2, OSBPL10, GCNT3, VASP, ANKRD12, MBD2,
TFPI, LOXL2, DENND1B, MAGEA3, TBX3, ROPN1B, DNASE2, NT5E, TGFBR3, FAM3C, LMO4, KLRB1, MFGE8, TLR4, MTUS1, RAMP1, SMPDL3A, SDC4, MYBL1, TYMS, MITF, CAV2, ENPP2, XAF1, PRSS3,
CTNNB1, MCOLN1, PERP, MSL1, FABP6, CCN1, AZGP1, RIPOR2, SCPEP1, GABRP, LPAR6, NEDD9, TCN1, KMO, JAG1, TMEM123, SPIB, TXNIP, TENM1, CD55, PLS3, RGS13, HOXB6, HSPA1A, RIPK4,
ALDH9A1, DNTT, TRIM2, OSBPL3, STUB1, COG5, ALDH1A2, SRSF1, AHNAK2, REG1A, EXT1, SLC6A14, SLC47A1, SLC29A1, CCL18, CYP26B1, MAFB, EFNA5, GPNMB, MYL12B, PRAME, PRKACB
